# BRD-K84937637_A-275_HCC515_6.0_h_10.0_um

Organism: Homo sapiens
Source: Harmonizome dataset LINCS L1000 CMAP Signatures of Differentially Expressed Genes for Small Molecules
Set type: small molecule perturbation
Association: gene-small molecule associations by differential expression of gene following small molecule perturbation
Measurement: gene expression by L1000 assay

Increased expression (39):
SRPX, LTF, AMIGO2, SFTPB, EFEMP1, SLC16A4, CADM1, MET, FSTL1, HERPUD1, IFITM1, CSF2RB, TSPAN13, HEBP1, ANXA1, UCHL1, REXO2, 1060P11.3, ABHD4, IGHMBP2, GPX3, LTA4H, ALDH2, AGR2, SFTPA2,
FOLR1, RBM47, CHI3L1, DAPK1, WIF1, TNFSF10, IFITM2, DENND2D, EGR1, TAX1BP1, CAV1, PLS3, MGP, GABARAPL1

Decreased expression (50):
ABHD2, AGT, ATP2A3, BPTF, CA2, CEACAM5, CFB, CPE, DICER1, DYRK2, EIF5, FGF13, FGFR2, FGFR3, FGL2, GPX2, GUCY1B1, IGF1, ILF3, IQGAP1, KRAS, LOC100505650, MAN1A1, MINDY1, MTSS1,
NCAM1, NKTR, NPY1R, PBX3, PI3, PIK3R1, POLR1C, PPP2R5E, PRKCI, PTPRC, PTPRD, RHOBTB3, SCARB2, SDC1, SDC2, SERPINF1, SF3B1, SNAI2, SYNCRIP, SYT1, TFRC, TMEM158, TOX3, TUBB2A, USP1
